Silenced gene: SLC35B4
Species: Homo sapiens
Database: CM4AI KOLF21J CRISPRi Gene Perturbation Atlas, Harmonizome

Up-regulated genes (253):
PRAP1 SNTN ALOXE3 OR2T8 MYO1G ALDH3A1 OR2J1 RUFY4 HES3 CRTAM ENTPD3 POLDIP3 XBP1 C7orf78 KCNN3 CARNS1 LOC112694756 PPP1R9A KIF7 ZNF567 VNN2 GOLGA6L4 ANXA7 FOXC1 SPATA22
CHADL GPR85 FMOD EGR3 DNAL1 C6orf120 HNF4A RETNLB MLC1 HIP1 IMPG2 POMC HOXA11 GOLGA6L7 SLC26A4 TSGA13 MNS1 SLC2A13 NMUR1 SPATA9 TMIE PTP4A1 TZMP1 SLC30A5 RGSL1
APOH IQCF1 KLRF2 THTPA HSP90B1 HEATR9 NAT14 SAA1 LPO FIZ1 ZNF750 TMEM52B SSBP3 XAF1 NPIPA6 DNAJB5 SOX4 SH2D3C PRSS1 SLC10A5 ULBP1 NCS1 EIF2S3B FAM25A GPR52
SPIN2B MYPN BAG6 MINDY4B TMEM184A YJEFN3 PPP1R3A SMG8 CAMK4 CCR8 ALLC SHOX2 THG1L VASN ACSM2A STPG3 OR10A6 SLCO1B3 NXPE4 SLC9A3 DHRS9 GAD1 COL7A1 SLC39A12 TMEM231
GNLY WDSUB1 FUT5 PRSS38 P2RX7 TDRD9 SCGN KRTAP5-5 KRT15 ZNF479 ISLR AQP1 THEMIS MYOC VPS33B EDN2 OR8J1 TSLIG1 TNRC6C C5orf52 RLBP1 UGCG SH3TC2 LRTM3 ADAM2
SIX2 MROH2B PRH2 CST4 SIGLEC9 STX7 ARHGDIA SCEL PSIP1 ADAMTSL2 TPPP3 SPAG6 ECM1 VSX2 ARL14EPL C9orf50 LRRN4CL GOLGA8N ORM1 CXCR6 OR51D1 IZUMO3 C1orf35 UBE2G2 CFB
PKDREJ EDAR PRH1 SPEM1 ZNF512B DMTN IFT122 PRPF31 CLASP2 FHOD3 TBC1D16 KCNA2 FOXE1 AMER2 CCN5 GBP6 LMOD2 DEFB135 CD160 OGFOD1 C20orf204 RNF38 IL17RB LELP1 CETP
MAGIX SERPINC1 TDO2 CMPK2 ZSCAN25 RALYL ABCC1 OSGEPL1 CIMIP3 TUBAL3 GALR3 SCN11A OR2L2 DUSP29 CFAP90 MAGEB1 MACROH2A2 TLR8 ROPN1L BCL2L15 MORC1 OSGIN1 LY6G6C DNAJA1 CREBBP
TRPV5 GZF1 RGS8 CADPS2 APOD ACTR3C SELPLG ANKK1 SPEGNB AMMECR1L SPATA31A6 PPDPFL CCDC78 NLRP6 PCDHAC2 KDM4D OSBPL10 PKD1L3 GARIN1A SLC6A13 TBX20 CYP2W1 SOST NTN5 VDAC3
MROH8 PDILT METTL22 OTUD6A FBXL20 CHRD BHLHA9 PLAUR GRN CYTH4 OR1L8 ANKRD46 CLDN22 METTL21C VN1R1 HKDC1 OR2A1 GALR2 BAK1 FCMR CRPPA CANX TAS2R5 TMEM271 SPDEF
OXR1 DRAXIN SPPL2B
